Nimesulide_NCI-H1573
Homo sapiens, Harmonizome dataset Tahoe Therapeutics Tahoe 100M Perturbation Atlas

Nimesulide perturbation in NCI-H1573 cell line (Tahoe Therapeutics)

Set type: drug perturbation
Association: gene-drug perturbation associations by differential expression of gene following drug perturbation
Measurement: gene expression by RNA-seq

Increased expression (100):
- GAPDH (glyceraldehyde-3-phosphate dehydrogenase)
- FTH1 (ferritin heavy chain 1)
- EGFR (epidermal growth factor receptor)
- NDRG1 (N-myc downstream regulated 1)
- MCL1 (MCL1 apoptosis regulator, BCL2 family member)
- GPRC5A (G protein-coupled receptor class C group 5 member A)
- EGR1 (early growth response 1)
- SEMA3C (semaphorin 3C)
- PHLDA1 (pleckstrin homology like domain family A member 1)
- P4HB (prolyl 4-hydroxylase subunit beta)
- DOCK5 (dedicator of cytokinesis 5)
- SLTM (SAFB like transcription modulator)
- CES1 (carboxylesterase 1)
- LAMC2 (laminin subunit gamma 2)
- TMTC2 (transmembrane O-mannosyltransferase targeting cadherins 2)
- SRRM2 (serine/arginine repetitive matrix 2)
- ARIH1 (ariadne RBR E3 ubiquitin protein ligase 1)
- LAMA4 (laminin subunit alpha 4)
- SLCO4A1 (solute carrier organic anion transporter family member 4A1)
- BRD2 (bromodomain containing 2)
- PDLIM5 (PDZ and LIM domain 5)
- EEF2 (eukaryotic translation elongation factor 2)
- RPL3 (ribosomal protein L3)
- INTS6 (integrator complex subunit 6)
- TSC22D2 (TSC22 domain family member 2)
- NSUN6 (NOP2/Sun RNA methyltransferase 6)
- NFKBIA (NFKB inhibitor alpha)
- MYO1E (myosin IE)
- ITGA2 (integrin subunit alpha 2)
- ATP11A (ATPase phospholipid transporting 11A)
- LGALS12 (galectin 12)
- PCBP2 (poly(rC) binding protein 2)
- MSN (moesin)
- EYA2 (EYA transcriptional coactivator and phosphatase 2)
- RUNX1 (RUNX family transcription factor 1)
- MIDEAS (mitotic deacetylase associated SANT domain protein)
- VCL (vinculin)
- AKAP9 (A-kinase anchoring protein 9)
- OSMR (oncostatin M receptor)
- FZR1 (fizzy and cell division cycle 20 related 1)
- IGFBP3 (insulin like growth factor binding protein 3)
- DSCAM (DS cell adhesion molecule)
- EIF4H (eukaryotic translation initiation factor 4H)
- PKM (pyruvate kinase M1/2)
- CEACAM6 (CEA cell adhesion molecule 6)
- FAM193A (family with sequence similarity 193 member A)
- CDK2AP2 (cyclin dependent kinase 2 associated protein 2)
- SRGAP1 (SLIT-ROBO Rho GTPase activating protein 1)
- APLP2 (amyloid beta precursor like protein 2)
- KMT2D (lysine methyltransferase 2D)
- AGAP1 (ArfGAP with GTPase domain, ankyrin repeat and PH domain 1)
- ZNF638 (zinc finger protein 638)
- PER2 (period circadian regulator 2)
- RBCK1 (RANBP2-type and C3HC4-type zinc finger containing 1)
- MGST1 (microsomal glutathione S-transferase 1)
- HNRNPC (heterogeneous nuclear ribonucleoprotein C)
- VMP1 (vacuole membrane protein 1)
- HNRNPDL (heterogeneous nuclear ribonucleoprotein D like)
- PTEN (phosphatase and tensin homolog)
- BCL9L (BCL9 like)
- PLEC (plectin)
- RCOR1 (REST corepressor 1)
- TAPBP (TAP binding protein)
- ASH1L (ASH1 like histone lysine methyltransferase)
- ELF3 (E74 like ETS transcription factor 3)
- PFN1 (profilin 1)
- NR4A1 (nuclear receptor subfamily 4 group A member 1)
- TJP1 (tight junction protein 1)
- OAS3 (2'-5'-oligoadenylate synthetase 3)
- ARRDC3 (arrestin domain containing 3)
- GCLC (glutamate-cysteine ligase catalytic subunit)
- MKNK2 (MAPK interacting serine/threonine kinase 2)
- BCAR3 (BCAR3 adaptor protein, NSP family member)
- RNASEH2A (ribonuclease H2 subunit A)
- HYOU1 (hypoxia up-regulated 1)
- SPCS2 (signal peptidase complex subunit 2)
- HOMER1 (homer scaffold protein 1)
- AGO3 (argonaute RISC catalytic component 3)
- EFNA5 (ephrin A5)
- JUP (junction plakoglobin)
- RALGAPA2 (Ral GTPase activating protein catalytic subunit alpha 2)
- TUFT1 (tuftelin 1)
- SEC61A1 (SEC61 translocon subunit alpha 1)
- PSME4 (proteasome activator subunit 4)
- PPIA (peptidylprolyl isomerase A)
- CYSTM1 (cysteine rich transmembrane module containing 1)
- FBRS (fibrosin)
- FRY (FRY microtubule binding protein)
- TMBIM6 (transmembrane BAX inhibitor motif containing 6)
- TMEM165 (transmembrane protein 165)
- SYAP1 (synapse associated protein 1)
- SF3A1 (splicing factor 3a subunit 1)
- HILPDA (hypoxia inducible lipid droplet associated)
- RABGEF1 (RAB guanine nucleotide exchange factor 1)
- KDM6B (lysine demethylase 6B)
- RAPGEF2 (Rap guanine nucleotide exchange factor 2)
- VEGFC (vascular endothelial growth factor C)
- MYO1B (myosin IB)
- NFKB2 (nuclear factor kappa B subunit 2)
- ATXN1 (ataxin 1)

Decreased expression (100):
HSPA5 PTMA TPT1 PTGS2 HSP90B1 SOD2 ERO1A RPS24 TMSB10 RPL35A PGK1 NAMPT TXNRD1 ASPH KDM3A HNRNPU IER3 ANKRD10 CANX FTL H1-0 RICTOR CAPZA2 LRP1B RPLP0
BZW1 PJA2 ARID4B RAD21 PDE8A RLF CAMTA1 USP9X GM2A ARFGEF2 TKT HBP1 THSD4 RPL12 COXFA4L3 RPLP1 RPS25 WDR45B NFE2L2 MT1X ARL6IP1 PPP6R3 ZFR TOP1 ATP1B1
RPS8 HNRNPA2B1 BBX RPL34 AHNAK WSB1 CAV1 SLC38A1 NF1 RAP1B BIRC6 ARHGAP32 CNOT2 NAP1L1 MT2A NIPBL KCMF1 EIF4A2 FNDC3B UVRAG DDX5 BTG1 PTPN12 PAN3 SEMA4B
MORF4L2 LDHA ZFAND6 MXI1 HDLBP ZMYND8 PTK2 PTPRJ RPS6KA3 RPS27A PPP2R5E RPL4 COPB2 RAB1A HIF1A RBM39 JAK1 PABPC1 SMURF1 BRWD3 ZNF217 USP3 PDIA4 SLC25A36 KANSL1
